CPC006 NCIH2073 6H-BRD-K02113016-44.4
Homo sapiens, Enrichr library LINCS L1000 Chem Pert

Set type: genes differentially expressed after treatment with a drug or compound
Resource: https://clue.io/

Up-regulated or higher (41):
- ACOX3 (acyl-CoA oxidase 3, pristanoyl)
- ADRA1A (adrenoceptor alpha 1A)
- BAZ2A (bromodomain adjacent to zinc finger domain 2A)
- BCL2 (BCL2 apoptosis regulator)
- BRAP (BRCA1 associated protein)
- CDC42EP1 (CDC42 effector protein 1)
- CLCNKB (chloride voltage-gated channel Kb)
- DKC1 (dyskerin pseudouridine synthase 1)
- DNPH1 (2'-deoxynucleoside 5'-phosphate N-hydrolase 1)
- DPY19L2P2 (DPY19L2 pseudogene 2)
- DTNA (dystrobrevin alpha)
- DUSP3 (dual specificity phosphatase 3)
- EGFR (epidermal growth factor receptor)
- EIF1AX (eukaryotic translation initiation factor 1A X-linked)
- EIF3K (eukaryotic translation initiation factor 3 subunit K)
- FLJ42627 (uncharacterized LOC645644)
- FPGS (folylpolyglutamate synthase)
- GIT2 (GIT ArfGAP 2)
- GNRHR (gonadotropin releasing hormone receptor)
- GTF2E2 (general transcription factor IIE subunit 2)
- HAVCR1 (hepatitis A virus cellular receptor 1)
- HEBP1 (heme binding protein 1)
- HEMK1 (HemK methyltransferase 1, mitochondrial release factors N(5)-glutamine)
- HNF4A (hepatocyte nuclear factor 4 alpha)
- IDH2 (isocitrate dehydrogenase (NADP(+)) 2)
- IL17RB (interleukin 17 receptor B)
- KNOP1 (lysine rich nucleolar protein 1)
- LARP1 (La ribonucleoprotein 1, translational regulator)
- LMF2 (lipase maturation factor 2)
- LOC440434
- MKNK1 (MAPK interacting serine/threonine kinase 1)
- MLNR (motilin receptor)
- PLEKHM1 (pleckstrin homology and RUN domain containing M1)
- RAB27A (RAB27A, member RAS oncogene family)
- RAD50 (RAD50 double strand break repair protein)
- RETREG2 (reticulophagy regulator family member 2)
- SESN1 (sestrin 1)
- TBKBP1 (TBK1 binding protein 1)
- UGDH (UDP-glucose 6-dehydrogenase)
- USP14 (ubiquitin specific peptidase 14)
- USP22 (ubiquitin specific peptidase 22)

Down-regulated or lower (99):
- ZYX (zyxin)
- ADAM18 (ADAM metallopeptidase domain 18)
- NUDCD3 (NudC domain containing 3)
- ZSCAN12 (zinc finger and SCAN domain containing 12)
- CNTLN (centlein)
- CTDP1 (CTD phosphatase 1)
- NALF2 (NALCN channel auxiliary factor 2)
- BEX4 (brain expressed X-linked 4)
- OXCT1 (3-oxoacid CoA-transferase 1)
- LILRB3 (leukocyte immunoglobulin like receptor B3)
- API5 (apoptosis inhibitor 5)
- IFI44L (interferon induced protein 44 like)
- ZNHIT1 (zinc finger HIT-type containing 1)
- ZNF787 (zinc finger protein 787)
- ZPBP (zona pellucida binding protein)
- ITPR1 (inositol 1,4,5-trisphosphate receptor type 1)
- DDX19A (DEAD-box helicase 19A)
- ZP2 (zona pellucida glycoprotein 2)
- RPP38 (ribonuclease P/MRP subunit p38)
- MELK (maternal embryonic leucine zipper kinase)
- COPE (coat protein complex I subunit epsilon)
- KCNMA1 (potassium calcium-activated channel subfamily M alpha 1)
- ZNRF4 (zinc and ring finger 4)
- DAXX (death domain associated protein)
- ITGB5 (integrin subunit beta 5)
- CNOT3 (CCR4-NOT transcription complex subunit 3)
- HSPH1 (heat shock protein family H (Hsp110) member 1)
- TSSK2 (testis specific serine kinase 2)
- ZNHIT2 (zinc finger HIT-type containing 2)
- ERBIN (erbb2 interacting protein)
- GGCX (gamma-glutamyl carboxylase)
- ZNHIT3 (zinc finger HIT-type containing 3)
- IGFBP1 (insulin like growth factor binding protein 1)
- FFAR2 (free fatty acid receptor 2)
- SMC3 (structural maintenance of chromosomes 3)
- ASS1 (argininosuccinate synthase 1)
- HUS1 (HUS1 checkpoint clamp component)
- SOS2 (SOS Ras/Rho guanine nucleotide exchange factor 2)
- MFNG (MFNG O-fucosylpeptide 3-beta-N-acetylglucosaminyltransferase)
- MYCBP2 (MYC binding protein 2)
- DUSP4 (dual specificity phosphatase 4)
- CAPN9 (calpain 9)
- HAX1 (HCLS1 associated protein X-1)
- KIF5C (kinesin family member 5C)
- MIA2 (MIA SH3 domain ER export factor 2)
- AVEN (apoptosis and caspase activation inhibitor)
- AFM (afamin)
- ABCA6 (ATP binding cassette subfamily A member 6)
- DRAM1 (DNA damage regulated autophagy modulator 1)
- HBB (hemoglobin subunit beta)
- IFT74 (intraflagellar transport 74)
- ZNF79 (zinc finger protein 79)
- C14orf93 (chromosome 14 open reading frame 93)
- CCDC91 (coiled-coil domain containing 91)
- PLEKHH3 (pleckstrin homology, MyTH4 and FERM domain containing H3)
- ZNF329 (zinc finger protein 329)
- ST8SIA3 (ST8 alpha-N-acetyl-neuraminide alpha-2,8-sialyltransferase 3)
- ABCA5 (ATP binding cassette subfamily A member 5)
- CD164 (CD164 molecule)
- CORO1A (coronin 1A)
- TCF12 (transcription factor 12)
- IGFBP2 (insulin like growth factor binding protein 2)
- ALOX5AP (arachidonate 5-lipoxygenase activating protein)
- ATP2A3 (ATPase sarcoplasmic/endoplasmic reticulum Ca2+ transporting 3)
- NPRL3 (NPR3 like, GATOR1 complex subunit)
- ELAVL4 (ELAV like RNA binding protein 4)
- CDKN1B (cyclin dependent kinase inhibitor 1B)
- ZNF84 (zinc finger protein 84)
- INTS9 (integrator complex subunit 9)
- COPS7B (COP9 signalosome subunit 7B)
- VPS28 (VPS28 subunit of ESCRT-I)
- ASGR2 (asialoglycoprotein receptor 2)
- ENSA (endosulfine alpha)
- FPR2 (formyl peptide receptor 2)
- BMP3 (bone morphogenetic protein 3)
- CLU (clusterin)
- CDK5RAP3 (CDK5 regulatory subunit associated protein 3)
- CEP68 (centrosomal protein 68)
- CUL4B (cullin 4B)
- HUNK (hormonally up-regulated Neu-associated kinase)
- PRKCI (protein kinase C iota)
- ARHGEF18 (Rho/Rac guanine nucleotide exchange factor 18)
- BAX (BCL2 associated X, apoptosis regulator)
- ZRSR2 (zinc finger CCCH-type, RNA binding motif and serine/arginine rich 2)
- ZNF93 (zinc finger protein 93)
- GOLGB1 (golgin B1)
- CCL18 (C-C motif chemokine ligand 18)
- ASAP2 (ArfGAP with SH3 domain, ankyrin repeat and PH domain 2)
- ZNF783 (zinc finger protein 783)
- ZZEF1 (zinc finger ZZ-type and EF-hand domain containing 1)
- ARPC2 (actin related protein 2/3 complex subunit 2)
- FAM149B1 (family with sequence similarity 149 member B1)
- CNOT8 (CCR4-NOT transcription complex subunit 8)
- ZNHIT6 (zinc finger HIT-type containing 6)
- ZSCAN16 (zinc finger and SCAN domain containing 16)
- ADAR (adenosine deaminase RNA specific)
- KCNK5 (potassium two pore domain channel subfamily K member 5)
- ABRAXAS2 (abraxas 2, BRISC complex subunit)
- PIK3C2B (phosphatidylinositol-4-phosphate 3-kinase catalytic subunit type 2 beta)
